Organism: Homo sapiens
Source: CM4AI KOLF21J CRISPRi Gene Perturbation Atlas, Harmonizome

Up-regulated genes (241):
ACOT1, ACOT4, ADAD2, AKR1C8, ALG13, ANGPTL5, AOC3, AQP7, ARHGEF3, ARL13A, ARSF, ASAH2, ATP5F1E, B3GNT6, B3GNT8, BAMBI, BCL2A1, BCL6B, BFSP2, BGLAP, BLTP3B, BPIFC, C1QTNF9B, C3orf52, C4orf17,
C5orf46, C7, C9orf50, CA5A, CARD6, CCDC195, CCDC42, CCR6, CD68, CD8B, CDH10, CEACAM1, CEBPA, CEP72, CFI, CHRNA1, CIMIP4, CIMIP5, CIPC, CLC, CLCNKB, CLDN16, COL6A6, CST5, CTAGE4,
CTH, CYP1A1, CYP3A7, CYP4F12, DNAJC5B, DOC2B, DPPA3, DRAM1, DUOX2, DYNLRB1, ECM1, EDAR, EFTUD2, EIF2B3, ELAVL4, EMX1, EPM2AIP1, ERAP2, ERBIN, ETV7, FAM228A, FAM43B, FBXO39, FCRL5, FITM1,
GABRR3, GBX2, GCSAM, GLB1, GNG3, GPAT3, GPR35, GPR37L1, GPR83, GRIA2, GRP, GSTA1, GYS2, H2BC1, HBM, HCRTR2, HEATR9, HLA-DPA1, HPCAL4, HPDL, HPGDS, HSF4, HSPB1, HTR4, IAPP,
IBSP, IGFBP1, IL10RA, IL23R, ISLR2, ITPKA, JTB, KHDC4, KIF19, LCN8, LDLRAD4, LECT2, LIPK, LMX1A, LOC124906892, LOC128125816, LRRC15, LRRC24, LRRC43, LRRK2, LSMEM2, LSP1, MAS1, MED14, METTL24,
MFRP, MFSD8, MISP, MORC1, MPL, MS4A5, MTMR11, MTX3, MUC20, MYADML2, MYMK, NDRG1, NDUFV2, NEIL2, NINL, NLRP5, NPIPB4, NUCB2, NUP58, NUTM2F, OR2A1, OR2A14, OR4D9, OR56A1, PCDHB13,
PCDHGA3, PDCD1LG2, PFN3, PHF5A, PHOX2A, PIP5K1B, PKD2L1, PLCD4, PLEKHA4, PLIN1, PMP2, PRAM1, PRAP1, PRPF19, PRPF3, PRRT1B, PSPC1, PTCH1, RAB1B, RAD9B, RALBP1, RAMP2, RBM24, RFX7, RHOJ,
ROCK1, RORA, RPLP2, RTL8B, S100A1, S100Z, SASH1, SCNN1B, SDR9C7, SERPINA11, SERPINB3, SLC22A8, SLC22A9, SLC36A4, SLC38A3, SLC9C2, SMG9, SMIM45, SMPD1, SMYD1, SOCS5, SPATA31A1, SRGN, STAT5A, STAU2,
SV2C, TAF9, TARM1, TAS1R2, TBC1D28, TBX1, TCEAL2, TDRD6, TF, TGM3, TIPE3, TLR1, TLR5, TMEM121, TMEM184C, TMEM212, TMEM271, TNFRSF9, TNNC2, TNS4, TOM1L2, TPSD1, TRAF3IP3, TRIM60, TRIT1,
TSHZ1, UBQLNL, UGT2A1, UGT2B7, UPK3B, WFDC9, XKR9, ZCCHC12, ZFP28, ZG16B, ZNF503, ZNF556, ZNF570, ZNF630, ZPLD1, ZRANB3

Silenced gene: ALKBH1
